Gene set: PRKCI
Species: Homo sapiens
Database: Harmonizome dataset CM4AI KOLF21J CRISPRi Gene Perturbation Atlas
Description: protein kinase C, iota. This gene encodes a member of the protein kinase C (PKC) family of serine/threonine protein kinases. The PKC family comprises at least eight members, which are differentially expressed and are involved in a wide variety of cellular processes. This protein kinase is calcium-independent and phospholipid-dependent. It is not activated by phorbolesters or diacylglycerol. This kinase can be recruited to vesicle tubular clusters (VTCs) by direct interaction with the small GTPase RAB2, where this kinase phosphorylates glyceraldehyde-3-phosphate dehydrogenase (GAPD/GAPDH) and plays a role in microtubule dynamics in the early secretory pathway. This kinase is found to be necessary for BCL-ABL-mediated resistance to drug-induced apoptosis and therefore protects leukemia cells against drug-induced apoptosis. There is a single exon pseudogene mapped on chromosome X. [provided by RefSeq, Jul 2008] (NCBI Entrez Gene Database, 5584)
Set type: gene perturbation
Association: gene-gene perturbation associations by differential expression of gene A following perturbation of gene B
Measurement: gene expression by RNA-seq

Increased expression (258):
P2RY13 PTP4A1 CSTA PXT1 ARL13A SLC26A4 PRR35 MLN SMLR1 CYSLTR1 REN KCNK3 TMEM176A SLC25A41 SLC5A1 LMX1B PPP1R27 TEX101 PLEKHG7 MAGED4 MYF6 C20orf204 LRRC3 PRB1 RAX
PCDHB1 PCDHB8 OR2A2 SOX1 ARHGDIB PRICKLE4 PLIN1 NTRK2 ENTHD1 GJA3 USP26 SPANXB1 TPD52 TNFSF14 SMIM5 SPINK14 CELA1 TTLL8 CLEC5A OCSTAMP CX3CR1 OR5V1 CRYGB PTK6 HMX3
UGT2B4 C2orf80 GSTM5 OR2AG1 PAX7 SCNN1G OR51D1 GFI1 GADL1 F7 GUCY2F TNFRSF4 GNAT1 RNF39 CD300LG CIMIP1 HAO1 ZNF726 BNC1 ELOVL3 FRG2C GRID2 ADRB3 PROC DOK7
GRAP MEAK7 VSIR LOC124900467 C17orf113 TEX54 POU2AF2 PPDPFL GARIN4 H2BW1 CPHXL2 CFAP65 ANGPTL8 OR7D2 CLEC6A MLANA DMBX1 LDHAL6B LIX1 CLEC3A TRIM67 CCR7 SLC25A10 GGT6 NKX2-5
GGTLC2 SLC45A2 BARHL1 ZNF681 ZAR1L PABPC1L2B OPN5 C7 SASH3 SBSN CCR8 EXOC3L1 CDK5R2 HDC PPEF2 SUPT20HL2 CEBPE RAD51AP2 DQX1 CXCR5 TBC1D15 SLC7A9 BPIFB4 SEBOX HAMP
RBM20 LST1 EPO PCYT1A CIDEC OR9Q1 ZP1 APOF TFAP2B TFAP2A F2RL2 TRADD PSKH2 DLX3 CTSS F13B SOSTDC1 SLC38A3 OR8B2 MYLK2 LGALS12 GPR150 NT5DC4 TG TRIM55
PCDHGA2 PDK4 SERPINA5 MS4A7 HELT OCIAD2 PTPN22 OCM EOMES GH1 TMPRSS12 CLEC2B GRAP2 TTC36 GPAT2 BIN2 BOLA2 SYTL4 SPAG6 A1CF CD22 HTR4 MEIG1 DEFB123 MAS1
RNASE6 SLC22A9 KRTAP5-7 CNDP2 TLCD1 ASAH2 CD80 SLX1A CNOT6 NDUFS1 ADAMTS14 NACAD WDR73 GPRC5B LHFPL5 PDE6D NOL4L ZNF639 DEPDC7 ONECUT1 KDM3B ABHD15 PTPRT IRX5 MS4A4E
PRR15L ESR2 AGK SOCS4 SDR39U1 C7orf57 LRP2BP METTL24 PTMS ZNF433 CRYBB1 TOMM34 DCAF17 ZBTB45 UVRAG LENG1 STAP2 USP28 LRRC4 FGF1 GPR82 ZMYM5 BMF SF3A2 SPRY2
MBD1 PSIP1 MAP3K14 POLN SPECC1 FBRS CMTR1 SRRM2 PAIP2B SRF MASTL VPS35 DESI1 NAXE PSMD3 RNF115 PIN1 SLC22A4 IDS FLNB CAPN15 EPG5 SFXN4 MOGAT3 PPP4R1
TMSB4X WNK3 GREB1L RPAP3 AP1M2 NPC1 H2AX SEC16A

Decreased expression (147):
- MAP6 (microtubule associated protein 6)
- PRKCI (protein kinase C iota)
- CPTP (ceramide-1-phosphate transfer protein)
- CRHR2 (corticotropin releasing hormone receptor 2)
- TMEM31 (transmembrane protein 31)
- IDI2 (isopentenyl-diphosphate delta isomerase 2)
- NOP16 (NOP16 nucleolar protein)
- CCDC30 (coiled-coil domain containing 30)
- DRG1 (developmentally regulated GTP binding protein 1)
- TMEM171 (transmembrane protein 171)
- CCDC18 (coiled-coil domain containing 18)
- NR4A2 (nuclear receptor subfamily 4 group A member 2)
- LDHB (lactate dehydrogenase B)
- KCTD3 (potassium channel tetramerization domain containing 3)
- FYB2 (FYN binding protein 2)
- SHOX (SHOX homeobox)
- CCNP (cyclin P)
- NEB (nebulin)
- ERCC6L (ERCC excision repair 6 like DNA helicase)
- HSPD1 (heat shock protein family D (Hsp60) member 1)
- JRK (Jrk helix-turn-helix protein)
- EXD1 (exonuclease 3'-5' domain containing 1)
- RAPGEF3 (Rap guanine nucleotide exchange factor 3)
- CDS2 (CDP-diacylglycerol synthase 2)
- CALCA (calcitonin related polypeptide alpha)
- GNG8 (G protein subunit gamma 8)
- AKR7L (aldo-keto reductase family 7 like (gene/pseudogene))
- ADAP1 (ArfGAP with dual PH domains 1)
- MINDY4B (MINDY family member 4B)
- ACTL10 (actin like 10)
- LAMP5 (lysosome associated membrane protein 5)
- GPR20 (G protein-coupled receptor 20)
- GABRG1 (gamma-aminobutyric acid type A receptor subunit gamma1)
- C1orf141 (chromosome 1 open reading frame 141)
- TWIST1 (twist family bHLH transcription factor 1)
- TTLL2 (tubulin tyrosine ligase like 2)
- SPDEF (SAM pointed domain containing ETS transcription factor)
- DPPA3 (developmental pluripotency associated 3)
- MSX1 (msh homeobox 1)
- SH2D7 (SH2 domain containing 7)
- CYP2E1 (cytochrome P450 family 2 subfamily E member 1)
- KCNV1 (potassium voltage-gated channel modifier subfamily V member 1)
- ROPN1B (rhophilin associated tail protein 1B)
- PTPA (protein phosphatase 2 phosphatase activator)
- SLC22A6 (solute carrier family 22 member 6)
- KLK11 (kallikrein related peptidase 11)
- GIPC3 (GIPC PDZ domain containing family member 3)
- MYH15 (myosin heavy chain 15)
- SLC38A8 (solute carrier family 38 member 8)
- APLP1 (amyloid beta precursor like protein 1)
- CCDC112 (coiled-coil domain containing 112)
- KNSTRN (kinetochore localized astrin (SPAG5) binding protein)
- CCDC68 (coiled-coil domain containing 68)
- TM6SF1 (transmembrane 6 superfamily member 1)
- MAPK15 (mitogen-activated protein kinase 15)
- GM2A (ganglioside GM2 activator)
- ARID5A (AT-rich interaction domain 5A)
- TRIML2 (tripartite motif family like 2)
- MARF1 (meiosis regulator and mRNA stability factor 1)
- DUS3L (dihydrouridine synthase 3 like)
- YPEL3 (yippee like 3)
- RACGAP1 (Rac GTPase activating protein 1)
- NLN (neurolysin)
- LRRC20 (leucine rich repeat containing 20)
- CCDC163 (CCDC163 homolog)
- TPO (thyroid peroxidase)
- CUZD1 (CUB and zona pellucida like domains 1)
- MAL2 (mal, T cell differentiation protein 2)
- RPS12 (ribosomal protein S12)
- NMNAT1 (nicotinamide nucleotide adenylyltransferase 1)
- TBC1D8B (TBC1 domain family member 8B)
- SNRNP200 (small nuclear ribonucleoprotein U5 subunit 200)
- ZNF696 (zinc finger protein 696)
- ERICH5 (glutamate rich 5)
- CSNK1E (casein kinase 1 epsilon)
- PCBP4 (poly(rC) binding protein 4)
- SPEG (striated muscle enriched protein kinase)
- KIAA0319L (KIAA0319 like)
- PILRA (paired immunoglobin like type 2 receptor alpha)
- LINS1 (lines homolog 1)
- FAM204A (family with sequence similarity 204 member A)
- COL18A1 (collagen type XVIII alpha 1 chain)
- PBK (PDZ binding kinase)
- ARC (activity regulated cytoskeleton associated protein)
- MTERF2 (mitochondrial transcription termination factor 2)
- PTCD3 (pentatricopeptide repeat domain 3)
- XRCC5 (X-ray repair cross complementing 5)
- TTLL3 (tubulin tyrosine ligase like 3)
- ACOT6 (acyl-CoA thioesterase 6)
- RUNX1 (RUNX family transcription factor 1)
- ZC3HAV1L (ZC3HAV1 like)
- PBRM1 (polybromo 1)
- AP2A2 (adaptor related protein complex 2 subunit alpha 2)
- UPK1B (uroplakin 1B)
- VSTM5 (V-set and transmembrane domain containing 5)
- SYF2 (SYF2 pre-mRNA splicing factor)
- CPN1 (carboxypeptidase N subunit 1)
- TANC2 (tetratricopeptide repeat, ankyrin repeat and coiled-coil containing 2)
- EIF3G (eukaryotic translation initiation factor 3 subunit G)
- CLASRP (CLK4 associating serine/arginine rich protein)
- CEP76 (centrosomal protein 76)
- NXN (nucleoredoxin)
- PHLDB1 (pleckstrin homology like domain family B member 1)
- SMIM20 (small integral membrane protein 20)
- LYN (LYN proto-oncogene, Src family tyrosine kinase)
- VASN (vasorin)
- H1-1 (H1.1 linker histone, cluster member)
- MRPL10 (mitochondrial ribosomal protein L10)
- TNNI3 (troponin I3, cardiac type)
- FAM174B (family with sequence similarity 174 member B)
- ANKRD12 (ankyrin repeat domain 12)
- GGNBP2 (gametogenetin binding protein 2)
- CFAP70 (cilia and flagella associated protein 70)
- TMEM130 (transmembrane protein 130)
- SFRP4 (secreted frizzled related protein 4)
- FAM181B (family with sequence similarity 181 member B)
- PSMD10 (proteasome 26S subunit, non-ATPase 10)
- FLOT1 (flotillin 1)
- DENND3 (DENN domain containing 3)
- MAP3K11 (mitogen-activated protein kinase kinase kinase 11)
- NME4 (NME/NM23 nucleoside diphosphate kinase 4)
- C11orf68 (chromosome 11 open reading frame 68)
- RNF146 (ring finger protein 146)
- LRRC58 (leucine rich repeat containing 58)
- VEZF1 (vascular endothelial zinc finger 1)
- NHLH2 (nescient helix-loop-helix 2)
- COL8A1 (collagen type VIII alpha 1 chain)
- LRP2 (LDL receptor related protein 2)
- ZNF576 (zinc finger protein 576)
- SDK2 (sidekick cell adhesion molecule 2)
- SERPINB9 (serpin family B member 9)
- GCNT4 (glucosaminyl (N-acetyl) transferase 4)
- RFTN2 (raftlin family member 2)
- PUDP (pseudouridine 5'-phosphatase)
- ASPG (asparaginase)
- INA (internexin neuronal intermediate filament protein alpha)
- ARHGEF19 (Rho guanine nucleotide exchange factor 19)
- RYR2 (ryanodine receptor 2)
- GRIA1 (glutamate ionotropic receptor AMPA type subunit 1)
- RIPOR2 (RHO family interacting cell polarization regulator 2)
- ASIC1 (acid sensing ion channel subunit 1)
- FAM86B2 (family with sequence similarity 86 member B2)
- SERPINF2 (serpin family F member 2)
- KBTBD12 (kelch repeat and BTB domain containing 12)
- POLR1C (RNA polymerase I and III subunit C)
- CENPE (centromere protein E)
- TTI1 (TELO2 interacting protein 1)
